Gene list: Telomeres Suppress Retrotransposons Exp2 GSE118026 1
Species: Mus musculus
Database: Enrichr library RNAseq Automatic GEO Signatures Mouse
Study: GSE118026
Set type: genes differentially expressed between conditions of a GEO RNA-seq study

Up-regulated or higher (250):
1700030C10Rik, A2m, Abcb1a, Abcb1b, Abhd4, Abtb1, Acp6, Adamts9, Aff1, Agtrap, Ak1, Akr1b1, Alms1, Alyreffm13, Alyreffm14, Alyreffm15, Alyreffm16, Alyreffm17, Ano3, Aoah, Ap1s2, Aqp3, Arhgef26, Arl6ip1, Ass1,
Atp6v1e1, Atp8b2, Azin2, Bach2, Baz2b, Bckdha, Btg2, Calcoco2, Ccnd2, Ccng1, Cd55, Cd81, Cdca3, Cecr2, Cenpt, Cercam, Cers4, CH25-588N10.2, Cited2, Ckb, Cntln, Cripto, Crtac1, Ctnnal1, Cyyr1,
Dazl, Ddx3y, Dennd2b, Dio3, Dppa2, Dpysl3, Dusp14, Dzip1, Echdc2, Eefsec, Eif1ad7, Eif4e2, Emg1, Eng, Eomes, Ephx2, Epop, Erc1, Ercc5, Exoc6b, Fam81a, Fbxl17, Fig4, Fjx1, Foxd3,
Foxo3, Fstl1, Gdf3, Gm13043, GM13225, Gm13230, Gm17131, Gm17132, GM21897, Gm3052, Gm38356, Gm42927, Gm43540, Gm4767, Gpc4, Gpx3, Grb10, H2-T5, Itga9, Jam3, Kdm2b, Kdm5a, Kdm5d, Klf2, Klf8,
Kyat3, Lats2, Lpcat3, Lrrn2, M6pr, Man2b1, MARC2, Marchf5, Marveld1, Mcam, Mfge8, Mical1, Mical3, Mkrn1, Mlf2, Mme, Mpzl2, Mreg, Mrpl51, Mrps25, Mug1, Myo1f, Nanog, Ncapd2, Nefm,
Nfatc2ip, Nfib, Ngfr, Nodal, Nr2c2, Nr5a2, Nrcam, Nup210, Nxt2, Obox4-ps28, Id3, P2rx7, Pcolce2, Pde4d, Perp, Phb2, Phc1, Phlda3, Pid1, Pign, Plagl1, Plce1, Plekhm3, Plk2, Plxna1,
Pmaip1, Porcn, Prdm14, Prickle2, Ptms, Ptp4a3, Ptpn6, Pttg1, Tns1, Rab7, Rb1, Rbm8a, Rbsn, Rcn1, Rcor2, Reg2, Rex2, Rnf13, Rpn1, Rpp25, Rtkn, Ruvbl1, Sall3, Sccpdh, Sec61a1,
Selenoi, Sema5b, Serinc3, Sfrp1, Spp1, Slc19a2, Slc25a20, Slc2a3, Slc37a3, Slc41a1, Slc4a11, Slc6a15, Slc6a6, Slc75a1, Smad7, Sord, Spint1, Spr, Stk35, Stmn2, Tbx3, Tcl1, Tfcp2l1, Tgm3, Ticrr,
Tmem72, Tmtc3, Trh, Trim24, Trim35, Trim44, Trp73, Ttll6, Tubb2b, Uba1y, Ubb-ps, Uchl1, Unc13b, Usp48, Usp5, Vim, Wdr35, Wnk1, Yes1, Zbtb44, Zc3hav1, Zeb1, Zfp229, Zfp268, Zfp365,
Zfp384, Zfp385a, Zfp534, Zfp59, Zfp600, Zfp819, Zfp936, Zfp951, Zfp97, Zfp980, Zfp982, Zfp985, Zfp986, Zfp988, Zfp991, Zfp992, Zfp997, Zfp998, Zfy1, Zic3, Zscan4a, Zscan4c, Zscan4d, Zscan4e, Zscan4f

Down-regulated or lower (250):
Abcc4, Abcg2, Acly, Adgrl2, Afdn, Ak4, Ap1m2, Aplp1, Apoe, Arhgef2, Arl4c, Asns, Atf4, Atp11b, Atrx, AU015836, Avl9, B4galt1, B4galt6, Bcat2, Bend3, Bex1, Bhlhe40, Bnip3, Bst2,
C1galt1, Ca4, CAAA01147332.1, Cacng7, Capza2, Cat, Cbx1, Cbx3, Ccdc136, Ccdc88c, Ccne1, Cd276, Cd59b, Cdh1, Cdyl, Cemip2, Cfap53, Chd7, Chmp3, Cldn4, Cldn6, Cldn7, Cln6, Cmah, Cotl1,
Coxfa4, Cul1, Cyb5r1, Cyct, Dag1, Diaph1, Dmrt1, Dnmt3b, Dok2, Dppa3, Dppa5a, Dusp9, Eda2r, Efs, Elmo1, Esrp1, Etl4, Etv5, Ezh2, Fam3c, Fdft1, Fgfbp1, Fgfr2, Fhl1, Fkbp9,
Fnbp1, Fosb, Foxi3, Foxp1, Frem2, Fth1, Fxr2, Gab1, Gadd45a, Gars1, Gcfc2, Gclm, Gfpt2, Ggct, Gldc, Glipr2, Gm10053, Gm4294, Gna14, Gpa33, Gpt2, Gpx2, Grb7, Gstm1, Hat1,
Herc3, Hes6, Hibadh, Hip1, Hk2, Hmgcr, Hmgn5, Hmgxb4, Hnrnpa2b1, Hsd17b14, Ifrd1, Igf2, Igf2bp3, Ildr1, Immt, Ina, Ing3, Inpp5d, Iqcg, Itpr3, Jade3, Jun, Kat6b, Kbtbd2, Kcmf1,
Kcnk1, Kirrel2, Klf10, Klf6, Klhl13, Krt18, Krt42, Krt7, Krt8, Larp1, Ldlr, Lgals9, Litaf, Lmtk2, Lrp2, Mad2l1, Manba, Mapk12, Mapk6, Mid1, Mios, Mrpl19, Mt1, Mt2, Mta3,
Mx1, Myh10, Myo1c, Myrf, N4bp3, Naprt, Nav2, Nectin2, Ninl, Nod1, Nopchap1, Nphs1, Nrk, Nt5c3, Nup62cl, Pals2, Pde7a, Pdia4, Pdk1, Pdlim7, Pecam1, Peg10, Peg3, Phf10, Phf13,
Phf14, Phlda2, Pigyl, Pim1, Pkp2, Plekha8, Pml, Pnma5, Podxl, Polr1a, Pot1a, Ppfia4, Ppp1r9a, Prag1, Pramel13, Prdm5, Prdx6, Prss8, Prtg, Ptcd3, Ptch1, Rai1, Rai14, Rbm47, Rhox5,
Rmnd5a, Rnf128, Rps6ka1, S1pr2, Septin1, Serbp1, Sestd1, Setd7, Sfmbt2, Sinhcaf, Six4, Skap2, Skil, Slc25a12, Slc25a13, Slc35f2, Slc40a1, Slc7a7, Smarcad1, Smchd1, Snhg11, Socs2, Sos2, Spta1, Sqstm1,
Steap2, Styxl2, Suclg1, Taf15, Tcf7l1, Tcte2, Tdrd12, Tfrc, Tra2a, Trib3, Trp53bp1, Tuba4a, Txnip, Txnrd1, Ubqln4, Usp26, Usp28, Usp39, Vps50, Vwa3b, Wasl, Wnt7b, Zfp280c, Zfp516, Znrf2
